Set: Methylthiouracil_SNU-423
Species: Homo sapiens
Database: Harmonizome dataset Tahoe Therapeutics Tahoe 100M Perturbation Atlas
Description: Methylthiouracil perturbation in SNU-423 cell line (Tahoe Therapeutics)
Set type: drug perturbation
Association: gene-drug perturbation associations by differential expression of gene following drug perturbation
Measurement: gene expression by RNA-seq

Increased expression (100):
- FN1 (fibronectin 1)
- SOD2 (superoxide dismutase 2)
- PDE10A (phosphodiesterase 10A)
- IGFBP3 (insulin like growth factor binding protein 3)
- GLIS3 (GLIS family zinc finger 3)
- FTH1 (ferritin heavy chain 1)
- VCAN (versican)
- TRIO (trio Rho guanine nucleotide exchange factor)
- COL6A3 (collagen type VI alpha 3 chain)
- VEGFA (vascular endothelial growth factor A)
- NDRG1 (N-myc downstream regulated 1)
- FRMD4A (FERM domain containing 4A)
- HDAC9 (histone deacetylase 9)
- DST (dystonin)
- TENT5A (terminal nucleotidyltransferase 5A)
- SPARC (secreted protein acidic and cysteine rich)
- BICC1 (BicC family RNA binding protein 1)
- KCNMA1 (potassium calcium-activated channel subfamily M alpha 1)
- IQCJ-SCHIP1 (IQCJ-SCHIP1 readthrough)
- CADM1 (cell adhesion molecule 1)
- IMMP2L (inner mitochondrial membrane peptidase subunit 2)
- FNIP1 (folliculin interacting protein 1)
- SPTBN1 (spectrin beta, non-erythrocytic 1)
- TANC2 (tetratricopeptide repeat, ankyrin repeat and coiled-coil containing 2)
- AFF4 (ALF transcription elongation factor 4)
- EEF1A1 (eukaryotic translation elongation factor 1 alpha 1)
- PLOD2 (procollagen-lysine,2-oxoglutarate 5-dioxygenase 2)
- ATXN1 (ataxin 1)
- SLC38A2 (solute carrier family 38 member 2)
- RND3 (Rho family GTPase 3)
- EHBP1 (EH domain binding protein 1)
- PAPPA (pappalysin 1)
- PABPC1 (poly(A) binding protein cytoplasmic 1)
- EDIL3 (EGF like and discoidin domains 3)
- NHS (NHS actin remodeling regulator)
- HMGA2 (high mobility group AT-hook 2)
- RBMS3 (RNA binding motif single stranded interacting protein 3)
- EXT1 (exostosin glycosyltransferase 1)
- TNS3 (tensin 3)
- ANKS1B (ankyrin repeat and sterile alpha motif domain containing 1B)
- ABCA1 (ATP binding cassette subfamily A member 1)
- KLF12 (KLF transcription factor 12)
- ASAP1 (ArfGAP with SH3 domain, ankyrin repeat and PH domain 1)
- HELZ (helicase with zinc finger)
- MBNL1 (muscleblind like splicing regulator 1)
- AFF3 (ALF transcription elongation factor 3)
- COL5A1 (collagen type V alpha 1 chain)
- RAI14 (retinoic acid induced 14)
- OGT (O-linked N-acetylglucosamine (GlcNAc) transferase)
- JMJD1C (jumonji domain containing 1C)
- ATP2B1 (ATPase plasma membrane Ca2+ transporting 1)
- SERPINE1 (serpin family E member 1)
- RNF213 (ring finger protein 213)
- FNDC3B (fibronectin type III domain containing 3B)
- SLC2A1 (solute carrier family 2 member 1)
- AKT3 (AKT serine/threonine kinase 3)
- WDFY1 (WD repeat and FYVE domain containing 1)
- P4HA1 (prolyl 4-hydroxylase subunit alpha 1)
- CITED2 (Cbp/p300 interacting transactivator with ED-rich tail 2)
- SDK1 (sidekick cell adhesion molecule 1)
- MYCBP2 (MYC binding protein 2)
- CLTC (clathrin heavy chain)
- MSN (moesin)
- SMYD3 (SET and MYND domain containing 3)
- AHR (aryl hydrocarbon receptor)
- ADAM12 (ADAM metallopeptidase domain 12)
- ESYT2 (extended synaptotagmin 2)
- ANXA1 (annexin A1)
- LRRC7 (leucine rich repeat containing 7)
- ATP13A3 (ATPase 13A3)
- HERC4 (HECT and RLD domain containing E3 ubiquitin protein ligase 4)
- FRMD5 (FERM domain containing 5)
- DIAPH2 (diaphanous related formin 2)
- NR3C1 (nuclear receptor subfamily 3 group C member 1)
- CDKAL1 (CDKAL1 threonylcarbamoyladenosine tRNA methylthiotransferase)
- MICAL2 (microtubule associated monooxygenase, calponin and LIM domain containing 2)
- MAGI2 (membrane associated guanylate kinase, WW and PDZ domain containing 2)
- ZBTB20 (zinc finger and BTB domain containing 20)
- SFTPA2 (surfactant protein A2)
- SMG1 (SMG1 nonsense mediated mRNA decay associated PI3K related kinase)
- CCNL1 (cyclin L1)
- ARHGAP24 (Rho GTPase activating protein 24)
- LOX (lysyl oxidase)
- PICALM (phosphatidylinositol binding clathrin assembly protein)
- LCOR (ligand dependent nuclear receptor corepressor)
- WDR27 (WD repeat domain 27)
- HIVEP2 (HIVEP zinc finger 2)
- ANO6 (anoctamin 6)
- CD164 (CD164 molecule)
- IL1RAPL1 (interleukin 1 receptor accessory protein like 1)
- ATM (ATM serine/threonine kinase)
- MYOF (myoferlin)
- KIRREL3 (kirre like nephrin family adhesion molecule 3)
- NCKAP5 (NCK associated protein 5)
- MACF1 (microtubule actin crosslinking factor 1)
- MAP4 (microtubule associated protein 4)
- KDM4C (lysine demethylase 4C)
- STAG2 (STAG2 cohesin complex component)
- TENM2 (teneurin transmembrane protein 2)
- MYO9A (myosin IXA)

Decreased expression (100):
VIM TMSB10 GAPDH HLA-B FTL MT2A RPL23 TPT1 IER3 PTMA RPS27A RPS12 RPS3 RPLP2 ENO1 UBC RPS6 RPL37A MARCKS RPLP1 RPS24 RPS8 RPL26 HSP90B1 RPL35A
RPS19 RPL12 RPS23 HSP90AB1 RPL36A RPS13 RPL36 RPL19 RPL9 RPL31 MYH9 HSPA5 RPS17 PCBP2 B2M RPS25 IFITM3 RPS10 RPS4X RPS29 TPM4 VCL HLA-A RPL28 BASP1
IFI6 RPS14 RPL35 RPS21 RPL38 RPL34 RPL37 NPM1 COL1A1 TOP2A RPS16 HSP90AA1 NAP1L1 STC1 EEF1G PKM SQSTM1 RPL5 CALR RACK1 CTNNB1 RPL15 RPS5 NUCKS1 HIF1A
ITGB1 RPL32 RPS27 RPL11 DCBLD2 ADM ARL6IP1 CD63 RPL8 AHNAK HNRNPA2B1 RPL27A MYL6 NAMPT ACTG1 LOC112694756 EIF4A1 RPS20 ELL2 RPL13A RPL7A SDC4 RPL27 IFI16 ANXA2
